Compound: quinostatin
Species: Homo sapiens
Database: DSigDB
Evidence: expression signature from Connectivity Map microarrays

Down in MCF7 cells (17):
MCM10, PPIF, FASTKD5, MRPS12, ALDH1B1, CCNE2, JMJD6, MIR22, TAF9B, DNAJA1, DDX3X, EXOC5, MIR22HG, IFRD1, TSFM, DHX9, G3BP2

Up in MCF7 cells (18):
- AKIP1 (A-kinase interacting protein 1)
- BTG2 (BTG anti-proliferation factor 2)
- CCDC28A (coiled-coil domain containing 28A)
- CCNG2 (cyclin G2)
- COQ8A (coenzyme Q8A)
- CYP1A1 (cytochrome P450 family 1 subfamily A member 1)
- FAM174B (family with sequence similarity 174 member B)
- GDF15 (growth differentiation factor 15)
- GRB7 (growth factor receptor bound protein 7)
- HBP1 (HMG-box transcription factor 1)
- IRS2 (insulin receptor substrate 2)
- KLHL24 (kelch like family member 24)
- MAFF (MAF bZIP transcription factor F)
- NEDD9 (neural precursor cell expressed, developmentally down-regulated 9)
- NUAK2 (NUAK family kinase 2)
- PBX1 (PBX homeobox 1)
- PNRC1 (proline rich nuclear receptor coactivator 1)
- RPS6KA5 (ribosomal protein S6 kinase A5)
